# fosfosal-4823

Organism: Homo sapiens
Source: Harmonizome dataset CMAP Signatures of Differentially Expressed Genes for Small Molecules
Set type: small molecule perturbation
Association: gene-small molecule associations by differential expression of gene following small molecule perturbation
Measurement: gene expression by microarray

Increased expression (99):
- ACADS (acyl-CoA dehydrogenase short chain)
- ACTL8 (actin like 8)
- ACTN2 (actinin alpha 2)
- ACVR1B (activin A receptor type 1B)
- ADARB1 (adenosine deaminase RNA specific B1)
- AJAP1 (adherens junctions associated protein 1)
- ALOX5AP (arachidonate 5-lipoxygenase activating protein)
- ANAPC13 (anaphase promoting complex subunit 13)
- APC (APC regulator of Wnt signaling pathway)
- ATP6V0A2 (ATPase H+ transporting V0 subunit a2)
- ATXN2L (ataxin 2 like)
- BBS4 (Bardet-Biedl syndrome 4)
- BLZF1 (basic leucine zipper nuclear factor 1)
- CABIN1 (calcineurin binding protein 1)
- CALU (calumenin)
- CCNG2 (cyclin G2)
- CD3D (CD3 delta subunit of T-cell receptor complex)
- CEP164 (centrosomal protein 164)
- CEP250 (centrosomal protein 250)
- COL1A1 (collagen type I alpha 1 chain)
- CORT (cortistatin)
- DMWD (DM1 locus, WD repeat containing)
- DNAJB5 (DnaJ heat shock protein family (Hsp40) member B5)
- DOCK6 (dedicator of cytokinesis 6)
- DZIP3 (DAZ interacting zinc finger protein 3)
- EFNA3 (ephrin A3)
- ELL (elongation factor for RNA polymerase II)
- FAS (Fas cell surface death receptor)
- FKBP8 (FKBP prolyl isomerase 8)
- FSHB (follicle stimulating hormone subunit beta)
- GAMT (guanidinoacetate N-methyltransferase)
- GGT1 (gamma-glutamyltransferase 1)
- GM2A (ganglioside GM2 activator)
- GRK2 (G protein-coupled receptor kinase 2)
- GULP1 (GULP PTB domain containing engulfment adaptor 1)
- HLA-DMB (major histocompatibility complex, class II, DM beta)
- IFI6 (interferon alpha inducible protein 6)
- IGHMBP2 (immunoglobulin mu DNA binding protein 2)
- IGL (immunoglobulin lambda locus)
- IKZF5 (IKAROS family zinc finger 5)
- IL17RC (interleukin 17 receptor C)
- IL23A (interleukin 23 subunit alpha)
- ING4 (inhibitor of growth family member 4)
- INPP4A (inositol polyphosphate-4-phosphatase type I A)
- ITGA6 (integrin subunit alpha 6)
- ITGB4 (integrin subunit beta 4)
- KDM4B (lysine demethylase 4B)
- KLF3 (KLF transcription factor 3)
- KRIT1 (KRIT1 ankyrin repeat containing)
- LIG3 (DNA ligase 3)
- LIG4 (DNA ligase 4)
- LPIN2 (lipin 2)
- LRCH4 (leucine rich repeats and calponin homology domain containing 4)
- LRRC8E (leucine rich repeat containing 8 VRAC subunit E)
- LSS (lanosterol synthase)
- MCL1 (MCL1 apoptosis regulator, BCL2 family member)
- MFAP3L (microfibril associated protein 3 like)
- MIER2 (MIER family member 2)
- MIP (major intrinsic protein of lens fiber)
- MMP3 (matrix metallopeptidase 3)
- MUC1 (mucin 1, cell surface associated)
- MYB (MYB proto-oncogene, transcription factor)
- NFKBIL1 (NFKB inhibitor like 1)
- NMT1 (N-myristoyltransferase 1)
- NOP14-AS1 (NOP14 antisense RNA 1)
- OSGIN2 (oxidative stress induced growth inhibitor family member 2)
- OTUD4 (OTU deubiquitinase 4)
- PIK3IP1 (phosphoinositide-3-kinase interacting protein 1)
- PLCG1 (phospholipase C gamma 1)
- PLK3 (polo like kinase 3)
- POU5F1B (POU class 5 homeobox 1B)
- PRLR (prolactin receptor)
- RAB6A (RAB6A, member RAS oncogene family)
- RBFOX1 (RNA binding fox-1 homolog 1)
- RELB (RELB proto-oncogene, NF-kB subunit)
- RND1 (Rho family GTPase 1)
- RRAGB (Ras related GTP binding B)
- RTN2 (reticulon 2)
- S100A8 (S100 calcium binding protein A8)
- SAMSN1 (SAM domain, SH3 domain and nuclear localization signals 1)
- SLC30A3 (solute carrier family 30 member 3)
- SMG6 (SMG6 nonsense mediated mRNA decay factor)
- SP1 (Sp1 transcription factor)
- TCF3 (transcription factor 3)
- TDRD12 (tudor domain containing 12)
- TFAP2C (transcription factor AP-2 gamma)
- TFPI (tissue factor pathway inhibitor)
- THBS3 (thrombospondin 3)
- TLE1 (TLE family member 1, transcriptional corepressor)
- TMEFF1 (transmembrane protein with EGF like and two follistatin like domains 1)
- TNFRSF8 (TNF receptor superfamily member 8)
- TPMT (thiopurine S-methyltransferase)
- TSC22D4 (TSC22 domain family member 4)
- TTLL4 (tubulin tyrosine ligase like 4)
- UCN (urocortin)
- WWOX (WW domain containing oxidoreductase)
- ZNF304 (zinc finger protein 304)
- ZNF41 (zinc finger protein 41)
- ZNF532 (zinc finger protein 532)

Decreased expression (100):
ADRA2C, AGPAT3, ANXA2P3, APLP1, ARID3B, ARMC6, BAHCC1, BMERB1, C14orf93, C8ORF60, CAPN15, CAPN5, CATSPERZ, CISH, CLCF1, CTBS, CTDP1, CUL9, CYP26A1, DGKD, DNAJC28, DZANK1, EDAR, ERMAP, ERN2,
FAN1, FBXL6, FLJ21369, FLJ22184, GADD45G, GMPR, GNG4, GTF2A1, HLA-J, HYAL3, IL2, INPP5J, KAT2A, KDM8, KIAA0894, LOC257152, LOC730101, LRCH1, LY6D, LYRM9, MBNL3, MBTD1, METTL2B, MFGE8, MRPL41,
MTSS2, MYO1F, NCALD, OARD1, OLFML2A, OR7E156P, PCDHB8, PDE6C, PIN1, PLXNA3, PPT2, PRSS53, RAB3A, RAB3IL1, RAD54L2, RCN1, RFNG, RGL2, RGS19, RNF19A, SAYSD1, SCAI, SCGB2A2, SCUBE2, SIK1,
SLC25A23, SLC9A8, SMIM14, SMR3A, SPINK4, STAG3L1, STAG3L4, STON1, STRA6, SUZ12P1, SYNGR3, TAF13, TIMM22, TLR5, TMEM212, TMEM53, TOPORS, TRAIP, TRAPPC14, TTLL1, TUT1, UBQLN4, USB1, XRCC2, ZNF571
